Gene list: troglitazone-5592
Species: Homo sapiens
Database: Harmonizome dataset CMAP Signatures of Differentially Expressed Genes for Small Molecules
Set type: small molecule perturbation
Association: gene-small molecule associations by differential expression of gene following small molecule perturbation
Measurement: gene expression by microarray

Increased expression (99):
EGR1, CDKN2A, NCOR2, HOXB7, MYH14, HOXD1, GSK3A, CD47, TRIM10, CEND1, KIF1C, SSX3, NEK9, FH, MAFF, ISG20, TNFRSF25, NDUFA2, AMH, ERO1B, LRP12, TCN1, FBLN1, IFT27, OR1F2P,
CAPG, INE1, ARHGEF38, BRINP2, FOS, ZNF76, EGF, DNAJC4, DRD1, SCN11A, ATXN7L1, ATAT1, H3C2, EPHX2, ZFP64, ANO2, ATP6V0A4, TLR2, A2M, ALS2CL, ATF3, PGGHG, PTGER3, LAMB4, GK2,
CPB1, RAB6A, MAP2, ANKRD2, KCNJ5, RUNDC3A, RASL11B, TAL1, GK, TMOD2, ADAM22, NF1, LOC100131510, SLC9A5, PVR, BEST2, RPLP2, PPFIBP2, CPEB3, TAS2R1, THTPA, RXRB, FHL1, LAT2, NOS1AP,
KCTD17, COL11A1, LINC03124, H1-6, ZNF428, VIPR2, HUS1, ING4, ING2, TADA3, LRRC75B, PLCB2, LAMP1, FSCN1, RBM12B, TENT5C, MYL12A, SLC7A8, PAK4, COL6A1, CD8A, H1-5, ARRB1, HSPA6

Decreased expression (98):
ABCA7, ABL2, ADAP2, ARHGDIG, ARPIN, BIK, BMP4, C1orf105, C1QTNF3, C5AR2, CA11, CBX7, CCDC71, CCDC9, CD1A, CEACAM4, CEP112, CRIP1, CRLF1, CUZD1, DGKE, DMTN, DNAJB2, EAF2, EDAR,
EFHD2, EGFL7, EN2, ERN2, ETNK2, FADS2, FAM110B, FGD1, FGF6, GABRB2, HERC3, HOXC8, HOXD11, HROB, HS3ST3A1, HSD17B14, INPP5J, IQCC, IQSEC2, ITGA3, ITIH2, KREMEN2, LCP1, LIN7A, LMTK2,
LRRC37A3, MAPKBP1, MCOLN1, MMP15, MSANTD2, NALF2, NOCT, NOL6, NRGN, OAS3, OR12D2, OSGIN1, OVGP1, OVOL1, PARG, PAX9, PDE8B, PGBD5, PIGQ, PLSCR4, PRODH, RAB30, RASSF8, RELB, RFPL3,
RPAP1, RPL13P5, SEMA4D, SETD1A, SLC12A8, SLC12A9, SLC68A1, SLCO2A1, SMARCD3, SMPDL3B, STX1A, TCHH, TGFBR3, TMEM45A, TNFSF13, TTBK2, USB1, VHL, VIM, WARS2, XYLT2, ZNF484, ZNF574
